Organism: Homo sapiens
Source: Enrichr library LINCS L1000 Chem Pert
Set type: genes differentially expressed after treatment with a drug or compound
Resource: https://clue.io/

Up-regulated or higher (51):
HESX1, ALDH9A1, FMO5, BAHD1, CDV3, OR7C1, DPY19L2P2, CD8B, FRS2, CD59, GBE1, POLG2, CD4, CASP10, BNC2, CLEC1B, ZXDB, KCNK5, CEP85, EBP, TIPARP, DTNB, COPZ2, NR1I2, ZNF821,
DUSP7, CDKN2D, ALDOA, BLNK, LMO4, LHCGR, ESR1, TNFRSF25, FERMT2, NXT1, ZXDC, DENR, NRSN2, NPHP4, REEP5, CACYBP, ATP5PD, CCR9, CD3G, ADGRB1, AKR1C3, THRA, BLOC1S1, ADA, ZNF395,
CD40

Down-regulated or lower (35):
ERG, PDE4DIP, COMMD8, GNA15, DAP, ABCC5, CAPN10, ETS1, LDAH, HMBS, ADK, PYCR1, OGDH, PRDX6, ENDOU, CD44, HTR2C, DCAF7, ITIH4, CDK16, CCND3, CDC42EP4, EED, NPAT, CHD8,
KRT12, CEP72, KRT31, HTR3A, CTTN, HUNK, BZW1, HUS1, CDKL3, DMP1

Gene list: CPC002 VCAP 24H-clozapine-10.0
